Organism: Homo sapiens
Source: Enrichr library LINCS L1000 Chem Pert
Set type: genes differentially expressed after treatment with a drug or compound
Resource: https://clue.io/

Up-regulated or higher (73):
GOLGA1, ZNRF4, ENPP1, TMEM230, KRT4, FRZB, DUSP6, ZNHIT1, ZRSR2, ZNF84, KIAA0040, MTMR1, TEF, APOBEC3B, FAM234B, ZNF839, C1QA, CYP1A2, NEU2, IL16, OR10J1, ADRB3, ADRA2B, CDC14B, INF2,
ATP6V0E1, WIPF2, ITGA2, NUBP2, EPS8L1, CERS4, CYTH1, HLA-DRA, CLSTN3, PRKX, P2RY13, ERG28, STUM, LGI1, WNT7A, TRIM13, ESR1, CACTIN, MOG, ITPKC, BTBD2, APOBEC3A, BUB1, ACAA2, APMAP,
RAP1GAP, ASB4, ING1, ZP2, POLR1HASP, APOOL, ZPBP, REEP4, DNAJA2, ATP5PF, C1QB, TAF4, PPP2R5D, CACNG5, CLIP1, ZNF93, BTF3P11, ARFIP1, CLCNKB, DAPK1, WSB2, GLP2R, ADRA2A

Down-regulated or lower (61):
PUF60, TCERG1, ANKRD12, CARMIL1, NR3C1, NOSIP, LCOR, ATXN7L1, ALDH9A1, CREM, EGFR, PSME2, DAXX, NQO1, GDPD5, ADI1, CREB1, CMAS, ADGRE5, POLD4, GPATCH3, ASAP3, ADCY2, ADD3, CD86,
LINC00574, ZC2HC1C, AGO1, PXN, GARRE1, AIMP2, ATP5MJ, CLN3, PIGB, EAF2, C2CD2, CORO1A, ASF1A, SOX4, EHD3, CNOT6, ALDOA, CD36, NTRK2, CAMK2G, CYP3A43, PIK3R3, CHRNA4, EVX1, XBP1,
ADAMTS2, SH3BP5, GRK3, CPNE6, COL10A1, CD81, ALX3, TSPAN3, CLEC1B, BTC, DLK2

Gene set: CPC004 HCC515 24H-desoxymetasone-10.0
